Down-regulated Genes In Cerebellum Of Dox Treated FRDAkd Vs WT Mice At 12 Wk GSE98790
Homo sapiens, Enrichr library HDSigDB Human 2021

Study: GSE98790
Set type: gene signatures collected for Huntington's disease research
Resource: https://www.hdinhd.org/

Genes (45):
- SLC25A15 (solute carrier family 25 member 15)
- MATK (megakaryocyte-associated tyrosine kinase)
- IDE (insulin degrading enzyme)
- TAF11 (TATA-box binding protein associated factor 11)
- RGS16 (regulator of G protein signaling 16)
- PFKL (phosphofructokinase, liver type)
- RAB31 (RAB31, member RAS oncogene family)
- TSPAN17 (tetraspanin 17)
- DCAF7 (DDB1 and CUL4 associated factor 7)
- LAPTM5 (lysosomal protein transmembrane 5)
- FAM234A (family with sequence similarity 234 member A)
- IGFBP6 (insulin like growth factor binding protein 6)
- FAIM2 (Fas apoptotic inhibitory molecule 2)
- FXN (frataxin)
- USP39 (ubiquitin specific peptidase 39)
- SNX4 (sorting nexin 4)
- DPP3 (dipeptidyl peptidase 3)
- ITGB1BP1 (integrin subunit beta 1 binding protein 1)
- HPCA (hippocalcin)
- GPR17 (G protein-coupled receptor 17)
- LTO1 (LTO1 maturation factor of ABCE1)
- FMOD (fibromodulin)
- RAC3 (Rac family small GTPase 3)
- PPT1 (palmitoyl-protein thioesterase 1)
- FGFBP3 (fibroblast growth factor binding protein 3)
- TMEM169 (transmembrane protein 169)
- GNA12 (G protein subunit alpha 12)
- ADD1 (adducin 1)
- ASIC2 (acid sensing ion channel subunit 2)
- RHOBTB2 (Rho related BTB domain containing 2)
- BBLN (bublin coiled coil protein)
- RNF5 (ring finger protein 5)
- CIB2 (calcium and integrin binding family member 2)
- RARB (retinoic acid receptor beta)
- PCSK2 (proprotein convertase subtilisin/kexin type 2)
- LYPD6 (LY6/PLAUR domain containing 6)
- SCNN1G (sodium channel epithelial 1 subunit gamma)
- CYB5R3 (cytochrome b5 reductase 3)
- PREP (prolyl endopeptidase)
- CD70 (CD70 molecule)
- SLC6A13 (solute carrier family 6 member 13)
- TNC (tenascin C)
- CPSF4L (cleavage and polyadenylation specific factor 4 like)
- LYPD1 (LY6/PLAUR domain containing 1)
- MREG (melanoregulin)
